Gene set: GSE72491_0_v_1_pcbp2_mouse
Species: Mus musculus (genes given as human orthologs)
Database: Harmonizome dataset RummaGEO Gene Perturbation Signatures
Description: wt age 12.5 days post coitum /variation wild type fetal liver vs pcbp2 ko age 12.5 days post coitum /variation knockout fetal liver (RummaGEO, )
Study: GSE72491
Link: https://rummageo.com/term-search?q=GSE72491
Set type: gene perturbation
Association: gene-gene perturbation associations by differential expression of genes across RNA-seq samples from NCBI GEO
Measurement: gene expression by RNA-seq

Increased expression (51):
CACNG7 MAP3K12 ZMYM6 HAS1 ZFAND1 ZMYM2 TET2 PRTG SOX17 NYX RASGRP3 GABBR1 FAM117B HMGA2 HNRNPH1 ALX3 ABCC5 SLC4A7 CPSF6 HOXD10 LIN28A ADH4 LRRC10 TCF12 ZC3HAV1L
RIC1 SETD7 PIK3C2B TWIST1 IGF2BP1 TIA1 SLC38A2 FOXG1 SYN3 AFDN TEX26 VAMP2 FAM135A SPACA6 CCDC141 PEG10 RAI14 SINHCAF HOXC13 NPEPPS SCAI ZDHHC20 OTOGL EMCN NEIL2
SAMTOR

Decreased expression (172):
PTP4A3, FREM3, ICAM4, NDUFB4, VNN1, VWC2, REN, CLTB, TSPO2, RPL36A, SLC6A4, COL6A6, ADGRG7, SNCA, ATOSB, RHCE, ANKRD9, GALNT10, CISH, LMBR1, ACOT11, PPP1R15A, BSDC1, PAPSS2, COX6C,
ALAD, SUPT4H1, CHCHD7, FOXO4, NAPSA, DEDD2, MARCHF3, SMOX, MAP2K3, MICU1, DEPDC1B, MPC1, SMDT1, NDE1, KCNAB2, GDF2, SEC61G, PF4, UBE2O, PSENEN, VSIG4, TMSB4X, SNX22, TIMM8B, RBM38,
SMIM5, CTSB, SLC66A2, CHMP2A, FXYD2, RSPO3, SMIM3, BCL11B, RAD23A, SLC48A1, PSMB8, BCL2L1, RPL22, CDKN2C, DOK2, MARCHF2, SERTAD3, GPX1, KCTD20, CDKN2D, TSPAN32, TCF19, DAND5, PCBP2, ATP5MF,
LUM, AP2M1, DCAF12, VAMP8, GABARAPL2, PRDX2, IFI35, ARTN, PKIG, HAGH, IL21R, ATG4D, ATP5MJ, H1-2, PHOSPHO1, TGM2, ALAS2, DPH3, PARVG, TRIM10, TTLL11, MXD3, CLN8, IMMP1L, PLSCR2,
PC, HRAS, C1QB, TUBA8, CLDN2, MRPL20, MMEL1, TMEM154, BLVRB, CD82, CD7, CDC25B, SRXN1, PNOC, UROD, CTSH, ADISSP, TSPO, NACAD, PNPO, PLAAT3, HCK, COX7B, TENT5C, CIMAP1A,
ABCA9, ADGRD1, PET100, CHCHD1, SS18L2, TNFSF14, GADD45A, MID1IP1, FAM220A, SNRNP25, TMEM40, FLT3, COX7A2, UBE2L6, ACYP1, OOSP2, FCER1G, GPR150, ACKR1, RPL41, LRRC25, APOC2, SAMD11, GMPR, COL14A1,
TMEM271, SLC4A5, RPS27L, FTL, ARLN, SLC15A3, ITGAX, DHRS11, GP1BB, CCDC3, MKRN1, CYTH4, RNF10, VPS25, SPI1, FBXO36, GLRX5, GFAP, TMCC2, CRYGS, ARF5, SLC25A39
